Organism: Homo sapiens
Source: Harmonizome dataset LINCS L1000 CMAP Signatures of Differentially Expressed Genes for Small Molecules
Set type: small molecule perturbation
Association: gene-small molecule associations by differential expression of gene following small molecule perturbation
Measurement: gene expression by L1000 assay

Increased expression (54):
- 1060P11.3
- AKR1C1 (aldo-keto reductase family 1 member C1)
- AKR1C2 (aldo-keto reductase family 1 member C2)
- AKR1C3 (aldo-keto reductase family 1 member C3)
- ALDH2 (aldehyde dehydrogenase 2 family member)
- ARHGEF2 (Rho/Rac guanine nucleotide exchange factor 2)
- ASNS (asparagine synthetase (glutamine-hydrolyzing))
- ATF3 (activating transcription factor 3)
- ATP2B1 (ATPase plasma membrane Ca2+ transporting 1)
- BTG1 (BTG anti-proliferation factor 1)
- CD55 (CD55 molecule (Cromer blood group))
- CDKN1A (cyclin dependent kinase inhibitor 1A)
- CP (ceruloplasmin)
- CYP1B1 (cytochrome P450 family 1 subfamily B member 1)
- DDIT4 (DNA damage inducible transcript 4)
- EGR1 (early growth response 1)
- FHL2 (four and a half LIM domains 2)
- FOLR1 (folate receptor alpha)
- FOSL1 (FOS like 1, AP-1 transcription factor subunit)
- GDF15 (growth differentiation factor 15)
- H2AC6 (H2A clustered histone 6)
- HMOX1 (heme oxygenase 1)
- IER3 (immediate early response 3)
- IGFBP6 (insulin like growth factor binding protein 6)
- IL7R (interleukin 7 receptor)
- ISG20 (interferon stimulated exonuclease gene 20)
- ITGB4 (integrin subunit beta 4)
- KCNK1 (potassium two pore domain channel subfamily K member 1)
- KLF4 (KLF transcription factor 4)
- KRT5 (keratin 5)
- KRT7 (keratin 7)
- LPL (lipoprotein lipase)
- MAFF (MAF bZIP transcription factor F)
- MYBPC1 (myosin binding protein C1)
- NFIL3 (nuclear factor, interleukin 3 regulated)
- NIBAN1 (niban apoptosis regulator 1)
- NQO1 (NAD(P)H quinone dehydrogenase 1)
- PCP4 (Purkinje cell protein 4)
- PFKFB3 (6-phosphofructo-2-kinase/fructose-2,6-biphosphatase 3)
- PHGDH (phosphoglycerate dehydrogenase)
- PLPP3 (phospholipid phosphatase 3)
- PNKP (polynucleotide kinase 3'-phosphatase)
- PRNP (prion protein (Kanno blood group))
- RHOQ (ras homolog family member Q)
- S100A2 (S100 calcium binding protein A2)
- SDC2 (syndecan 2)
- SFN (stratifin)
- SIK1 (salt inducible kinase 1)
- SLC7A11 (solute carrier family 7 member 11)
- TIPARP (TCDD inducible poly(ADP-ribose) polymerase)
- TNNT1 (troponin T1, slow skeletal type)
- TXNIP (thioredoxin interacting protein)
- TXNRD1 (thioredoxin reductase 1)
- YWHAE (tyrosine 3-monooxygenase/tryptophan 5-monooxygenase activation protein epsilon)

Decreased expression (16):
- CAPN3 (calpain 3)
- CDC20 (cell division cycle 20)
- CLC (Charcot-Leyden crystal galectin)
- CPSF1 (cleavage and polyadenylation specific factor 1)
- CXCL14 (C-X-C motif chemokine ligand 14)
- EDF1 (endothelial differentiation related factor 1)
- IDI1 (isopentenyl-diphosphate delta isomerase 1)
- LSM7 (LSM7 homolog, U6 small nuclear RNA and mRNA degradation associated)
- MRPS2 (mitochondrial ribosomal protein S2)
- MS4A3 (membrane spanning 4-domains A3)
- PTCH1 (patched 1)
- RBP1 (retinol binding protein 1)
- SPR (sepiapterin reductase)
- SRSF6 (serine and arginine rich splicing factor 6)
- TPD52 (tumor protein D52)
- VCAM1 (vascular cell adhesion molecule 1)

Gene set: BRD-K10705233_GW405833 hydrochloride_SW948_6.0_h_40.0_um
